Organism: Homo sapiens
Source: Harmonizome dataset LINCS L1000 CMAP CRISPR Knockout Consensus Signatures
Set type: gene perturbation
Association: gene-gene associations by differential expression of gene A following perturbation of gene B
Measurement: gene expression by L1000 assay

Increased expression (249):
ADIRF, HSPA1A, ADO, CRYAB, SLPI, ASS1, CYP4B1, TCTA, TM4SF1, KRT14, RPS4Y1, GADD45A, SGK1, AKAP8, LCN2, ANXA4, TFPI2, SLC1A1, CXCL8, S100A10, KRT20, PLK1, MAGEA3, KCNJ16, CSRP2,
S100P, KRT19, SRGN, JCHAIN, MT1F, HSPB8, TFRC, ZG16, RHOF, GALC, ATF3, PPP1R16B, VAMP8, HTRA1, DEFB1, CLDN5, MUC2, YPEL5, GNG11, TENT5A, ID1, MET, EIF1AY, MXI1, S100A9,
LGALS3, ODC1, DDX3Y, XPNPEP1, MT1X, LYPD1, FTH1, H2AC6, DAXX, CLIC5, RAB21, SLC2A1, ARNT2, PAPSS2, SEMA5A, RAB9A, RUNX3, BAMBI, SERPINB1, INHBA, AHR, TAX1BP3, CUTA, ANXA1, DOK5,
CTSD, NUDT9, VNN1, CREM, PTHLH, KRT13, LGALS4, GRB7, FRZB, AKR1B1, ZNF185, CEACAM7, MCAM, HCRT, ARMCX6, SIK1, CETN2, SLC16A5, F2RL1, SLC26A3, H1-2, MOSPD1, NEU1, NPEPL1, FOLR1,
LXN, ATOX1, CRISP3, COL14A1, GPR137B, NUDT4, JOSD1, TNNT1, RRAD, CDKN1A, CIB1, HOXD1, AQP1, RABAC1, GSTP1, ID3, WWC1, GPX3, FGFR2, ELF4, MBNL2, ZNF395, GPRC5A, EHHADH, CYP1B1,
CSGALNACT1, SPR, UPP1, EFNA1, GBA1LP, ADD3, MAL, HTATIP2, NXT2, CHIC2, LCP1, MT1E, SSBP2, WT1, MID1, OFD1, SST, SUPV3L1, SCAND1, RBKS, ORC1, ABCG2, DIO1, TIMM22, PGF,
MDK, ZBED2, MGAM, SLC22A4, SYNPO, PFKFB3, RPS27L, PSMF1, PTPRK, EDN1, CAST, NEFH, GABRE, FEZ1, RAB13, NT5E, HK2, BMP2, CXCL1, IFI6, FBXO11, PPP1R3C, TSPAN13, TMEM243, MAGEA1,
INAVA, UBFD1, BTG3, TRIM8, LIMK2, SIRT5, IL1R2, NFU1, CDH17, TIPARP, BGN, NAA10, MBOAT7, MRPL18, MT1M, WTAP, CHN1, S100A14, PLEKHB2, SCRG1, CLTB, UST, GRWD1, H2BC5, SQSTM1,
IER5, LY96, IFNAR1, CLU, NID2, UROS, CHAC1, BPGM, MLF1, ADAMTS1, HAPLN1, IL1B, OLFM4, DAB2, PGLS, CLC, BBOX1, PRR13, SP100, DENND1B, ZNHIT1, SLC3A1, SSR4, RAI14, GPNMB,
IGLL1, PLAAT3, FOXO1, VGLL4, PTGER4, VEGFA, CRABP1, DNAJB1, CRELD2, TES, MAMLD1, SLC38A1, HAUS7, UFD1, MT1G, PARP8, EXOC3, CD55, EVI2A, HOXD3, FXYD5, MCUR1, ELF3, UBE2Q1

Decreased expression (249):
SERPINF1, COPS7A, IGFBP5, CST3, RAD23B, LYN, ENO2, H1-0, SPRED2, RAPSN, CXCL9, FGL2, WDR7, CD164, C1R, DNAJA3, RRAGA, SLC16A1, SORD, SRSF1, ALDH1A1, MOXD1, AHCYL1, RUFY3, CXCL10,
GATM, TRIB2, PTGIS, PTCH1, MSX1, ECHDC2, NRN1, C1S, RNPS1, COL15A1, LEF1, CD163, HLA-DPA1, HIPK3, PEG3, SELENOP, AK4, FBN2, THBS4, CTSH, FCER1A, ACSL1, ATP2B4, HSPB1, TNC,
SCD, GPR37, PBX1, TIMP3, SRC, CHD9, MYO5C, CADM1, MMP12, MCF2L, CILP, IL6ST, CTSZ, C1RL, HSD11B1, PGC, AP1S2, GLUL, GNAO1, CD14, AKAP1, EXPH5, KRT2, PRKCB, FADS1,
GBE1, CPVL, MGP, DPYD, SLC39A6, NUCKS1, MFHAS1, A2M, MS4A6A, ALDH1A2, LOXL1, SLIT2, DMXL2, TSPAN5, EIF4G1, TSPYL5, SERPINA1, ACTB, CHKB, TYRP1, MTUS1, HLA-DRB1, ARID4A, CIT, CSRP3,
SCAMP1, ACTN1, CCND1, PRKDC, SREBF1, TXLNA, DYNLL1, ANXA5, GRIA2, CD2, F13A1, FXYD6, BNIP3, RAB25, KANK1, RHOBTB3, ISOC1, PAK1, HOXA5, ARMC8, ALDH3A2, SPRY2, SRSF7, SIAH2, LYZ,
LMNB2, REV3L, LRBA, ARHGAP32, DHCR7, ACSL3, SFRP1, NR2F2, ALDH3A1, PTPRD, CDC20, FGFR1, BCL2, ABHD2, MS4A4A, CTSB, HACD3, CDH3, TACC1, IRF8, ANKRD17, ANP32E, FASN, ARID1A, MAN2A1,
LRIG1, BCHE, PCLAF, SPIN1, MEX3D, RERE, RDH11, HCRTR1, ACAD8, MCOLN1, RNF130, DLK1, PURA, CYP2B6, CCR1, SLC47A1, SPRY4, ATP6V1B2, CTDSPL, CUEDC1, H1-10, LRP1, HLA-DRA, KIF14, GREB1,
OPHN1, PJA2, LMNB1, TSC22D2, SORBS1, GSTA4, MMP7, PHB2, FKBP5, SRRM1, GIMAP5, IMPA2, TNPO2, CEP350, TCF4, COLEC12, PER3, TUBB2A, LSR, PRPF19, SCNN1A, RAB38, CAPN6, EPHX1, NFAT5,
FAM162A, GPATCH8, SETBP1, GASK1B, ELOVL5, HLA-B, PTBP1, TXNIP, MYO6, FAM3C, CEACAM1, ANXA6, EDEM3, ASPN, HMGB1, NBPF10, RORA, FGR, DLG1, THYN1, MTMR11, EFR3A, AXL, MEIS2, COL4A5,
LIG1, RXRA, CTR9, PLD3, IGFBP2, ENPP2, HELLS, NCAM1, BBS1, STEAP1, TFEB, PLN, FOXA2, FANCL, SEMA4D, CYFIP1, AHI1, TGFBR3, ELAVL1, C1QA, NFIC, DLST, PCDH9, KCND3

Gene set: MMP8
matrix metallopeptidase 8. This gene encodes a member of the matrix metalloproteinase (MMP) family of proteins. These proteins are involved in the breakdown of extracellular matrix in embryonic development, reproduction, and tissue remodeling, as well as in disease processes, such as arthritis and metastasis. Proteolysis at different sites on this protein results in multiple active forms of the enzyme with distinct N-termini. This protein functions in the degradation of type I, II and III collagens. The gene is part of a cluster of MMP genes which localize to chromosome 11q22.3. Alternative splicing results in multiple transcript variants. [provided by RefSeq, Jan 2015] (NCBI Entrez Gene Database, 4317)
Link: https://ncbi.nlm.nih.gov/gene/4317
